BRD-A24396574_celastrol_A375_24_h_10_um
Homo sapiens, Harmonizome dataset LINCS L1000 CMAP Signatures of Differentially Expressed Genes for Small Molecules

Set type: small molecule perturbation
Association: gene-small molecule associations by differential expression of gene following small molecule perturbation
Measurement: gene expression by L1000 assay

Increased expression (134):
- 1060P11.3
- ACKR3 (atypical chemokine receptor 3)
- ADAMDEC1 (ADAM like decysin 1)
- ADH1B (alcohol dehydrogenase 1B (class I), beta polypeptide)
- ADIRF (adipogenesis regulatory factor)
- ADRB2 (adrenoceptor beta 2)
- AMPH (amphiphysin)
- ASS1 (argininosuccinate synthase 1)
- BMP2 (bone morphogenetic protein 2)
- BMP4 (bone morphogenetic protein 4)
- C1orf115 (chromosome 1 open reading frame 115)
- C1R (complement C1r)
- C3 (complement C3)
- C6 (complement C6)
- CACNA2D3 (calcium voltage-gated channel auxiliary subunit alpha2delta 3)
- CASP1 (caspase 1)
- CASP10 (caspase 10)
- CAV1 (caveolin 1)
- CCL19 (C-C motif chemokine ligand 19)
- CCL5 (C-C motif chemokine ligand 5)
- CCN1 (cellular communication network factor 1)
- CCN3 (cellular communication network factor 3)
- CCR2 (C-C motif chemokine receptor 2)
- CD37 (CD37 molecule)
- CDH1 (cadherin 1)
- CES1 (carboxylesterase 1)
- CES2 (carboxylesterase 2)
- CHGB (chromogranin B)
- CHI3L1 (chitinase 3 like 1)
- CLEC10A (C-type lectin domain containing 10A)
- CLIC5 (CLIC family member 5)
- CLU (clusterin)
- COLEC12 (collectin subfamily member 12)
- CPE (carboxypeptidase E)
- CX3CR1 (C-X3-C motif chemokine receptor 1)
- CXCR4 (C-X-C motif chemokine receptor 4)
- CYRIA (CYFIP related Rac1 interactor A)
- DNTT (DNA nucleotidylexotransferase)
- EIF5A (eukaryotic translation initiation factor 5A)
- EML1 (EMAP like 1)
- EPB41L3 (erythrocyte membrane protein band 4.1 like 3)
- FGF9 (fibroblast growth factor 9)
- FGL2 (fibrinogen like 2)
- FOLR1 (folate receptor alpha)
- FRZB (frizzled related protein)
- GAS6 (growth arrest specific 6)
- GHR (growth hormone receptor)
- GIMAP6 (GTPase, IMAP family member 6)
- GJA1 (gap junction protein alpha 1)
- GPNMB (glycoprotein nmb)
- GPRASP1 (G protein-coupled receptor associated sorting protein 1)
- GPRC5B (G protein-coupled receptor class C group 5 member B)
- GPX3 (glutathione peroxidase 3)
- HDAC9 (histone deacetylase 9)
- IDO1 (indoleamine 2,3-dioxygenase 1)
- IGHD (immunoglobulin heavy constant delta)
- IGHM (immunoglobulin heavy constant mu)
- IGKV1-5 (immunoglobulin kappa variable 1-5)
- IGKV3-20 (immunoglobulin kappa variable 3-20)
- IGKV4-1 (immunoglobulin kappa variable 4-1)
- IL13RA1 (interleukin 13 receptor subunit alpha 1)
- IL7R (interleukin 7 receptor)
- KCNJ2 (potassium inwardly rectifying channel subfamily J member 2)
- KCTD12 (potassium channel tetramerization domain containing 12)
- KCTD14 (potassium channel tetramerization domain containing 14)
- LGALS2 (galectin 2)
- LYN (LYN proto-oncogene, Src family tyrosine kinase)
- MEF2C (myocyte enhancer factor 2C)
- MFAP5 (microfibril associated protein 5)
- MME (membrane metalloendopeptidase)
- MSLN (mesothelin)
- MT1E (metallothionein 1E)
- MT1F (metallothionein 1F)
- MXRA5 (matrix remodeling associated 5)
- NAP1L2 (nucleosome assembly protein 1 like 2)
- NELL2 (neural EGFL like 2)
- NIBAN1 (niban apoptosis regulator 1)
- NMU (neuromedin U)
- NPR1 (natriuretic peptide receptor 1)
- NRCAM (neuronal cell adhesion molecule)
- NUAK1 (NUAK family kinase 1)
- OLFM1 (olfactomedin 1)
- P4HTM (prolyl 4-hydroxylase, transmembrane)
- PCK1 (phosphoenolpyruvate carboxykinase 1)
- PCP4 (Purkinje cell protein 4)
- PERP (p53 apoptosis effector related to PMP22)
- PHACTR2 (phosphatase and actin regulator 2)
- PID1 (phosphotyrosine interaction domain containing 1)
- PLA2G2A (phospholipase A2 group IIA)
- PLCB3 (phospholipase C beta 3)
- PLEKHM1 (pleckstrin homology and RUN domain containing M1)
- PODXL (podocalyxin like)
- PPL (periplakin)
- PRKX (protein kinase cAMP-dependent X-linked catalytic subunit)
- PTGS1 (prostaglandin-endoperoxide synthase 1)
- PTPRC (protein tyrosine phosphatase receptor type C)
- RAB2A (RAB2A, member RAS oncogene family)
- REG1A (regenerating family member 1 alpha)
- RPL37A (ribosomal protein L37a)
- RTN1 (reticulon 1)
- RUNX1T1 (RUNX1 partner transcriptional co-repressor 1)
- SAMHD1 (SAM and HD domain containing deoxynucleoside triphosphate triphosphohydrolase 1)
- SCD5 (stearoyl-CoA desaturase 5)
- SCGB2A1 (secretoglobin family 2A member 1)
- SERPINF1 (serpin family F member 1)
- SLC11A2 (solute carrier family 11 member 2)
- SLC16A7 (solute carrier family 16 member 7)
- SLC1A3 (solute carrier family 1 member 3)
- SLC2A3 (solute carrier family 2 member 3)
- SLC38A1 (solute carrier family 38 member 1)
- SLCO3A1 (solute carrier organic anion transporter family member 3A1)
- SNCA (synuclein alpha)
- SOX17 (SRY-box transcription factor 17)
- SST (somatostatin)
- STC1 (stanniocalcin 1)
- STS (steroid sulfatase)
- SULF1 (sulfatase 1)
- SYT1 (synaptotagmin 1)
- TAPBPL (TAP binding protein like)
- TCEAL2 (transcription elongation factor A like 2)
- TEK (TEK receptor tyrosine kinase)
- TFAP2A (transcription factor AP-2 alpha)
- TLK2 (tousled like kinase 2)
- TMPRSS3 (transmembrane serine protease 3)
- TPMT (thiopurine S-methyltransferase)
- TPPP3 (tubulin polymerization promoting protein family member 3)
- TRD (T cell receptor delta locus)
- TRDV3 (T cell receptor delta variable 3)
- TRIM36 (tripartite motif containing 36)
- TXNIP (thioredoxin interacting protein)
- VAV3 (vav guanine nucleotide exchange factor 3)
- VDR (vitamin D receptor)
- VSNL1 (visinin like 1)
- WNK1 (WNK lysine deficient protein kinase 1)

Decreased expression (51):
- ABCD3 (ATP binding cassette subfamily D member 3)
- ACSL3 (acyl-CoA synthetase long chain family member 3)
- ADAM10 (ADAM metallopeptidase domain 10)
- ANP32E (acidic nuclear phosphoprotein 32 family member E)
- ARPP19 (cAMP regulated phosphoprotein 19)
- BZW1 (basic leucine zipper and W2 domains 1)
- CD59 (CD59 molecule (CD59 blood group))
- CEACAM6 (CEA cell adhesion molecule 6)
- CHSY1 (chondroitin sulfate synthase 1)
- CLTC (clathrin heavy chain)
- CXCL8 (C-X-C motif chemokine ligand 8)
- DNAJA1 (DnaJ heat shock protein family (Hsp40) member A1)
- ETNK1 (ethanolamine kinase 1)
- FABP5 (fatty acid binding protein 5)
- FXYD3 (FXYD domain containing ion transport regulator 3)
- HES1 (hes family bHLH transcription factor 1)
- HNMT (histamine N-methyltransferase)
- HS3ST1 (heparan sulfate-glucosamine 3-sulfotransferase 1)
- HSPA1A (heat shock protein family A (Hsp70) member 1A)
- IDI1 (isopentenyl-diphosphate delta isomerase 1)
- IGFBP4 (insulin like growth factor binding protein 4)
- KDELR2 (KDEL endoplasmic reticulum protein retention receptor 2)
- KLHL9 (kelch like family member 9)
- LTF (lactotransferrin)
- LYPLA1 (lysophospholipase 1)
- MSMO1 (methylsterol monooxygenase 1)
- MYLK (myosin light chain kinase)
- NES (nestin)
- OAT (ornithine aminotransferase)
- PHLDA1 (pleckstrin homology like domain family A member 1)
- PKM (pyruvate kinase M1/2)
- PLAT (plasminogen activator, tissue type)
- POLE2 (DNA polymerase epsilon 2, accessory subunit)
- PPP3CA (protein phosphatase 3 catalytic subunit alpha)
- RASA1 (RAS p21 protein activator 1)
- RPA3 (replication protein A3)
- S100A2 (S100 calcium binding protein A2)
- S100P (S100 calcium binding protein P)
- SERPINA3 (serpin family A member 3)
- SLC16A4 (solute carrier family 16 member 4)
- SLC39A6 (solute carrier family 39 member 6)
- SRC (SRC proto-oncogene, non-receptor tyrosine kinase)
- TCN1 (transcobalamin 1)
- TFAP2B (transcription factor AP-2 beta)
- TRIB2 (tribbles pseudokinase 2)
- TSPAN13 (tetraspanin 13)
- UBE2E1 (ubiquitin conjugating enzyme E2 E1)
- VAT1 (vesicle amine transport 1)
- WWTR1 (WW domain containing transcription regulator 1)
- YME1L1 (YME1 like 1 ATPase)
- ZDHHC6 (zDHHC palmitoyltransferase 6)
